(S)-Crizotinib_SNU-1
Homo sapiens, Harmonizome dataset Tahoe Therapeutics Tahoe 100M Perturbation Atlas

(S)-Crizotinib perturbation in SNU-1 cell line (Tahoe Therapeutics)

Set type: drug perturbation
Association: gene-drug perturbation associations by differential expression of gene following drug perturbation
Measurement: gene expression by RNA-seq

Increased expression (100):
SCD HSPA5 SSBP2 ZNF292 ELOVL5 PDE4B NAMPT GOLGA4 CDC73 QKI WDR43 PDGFC GARS1 HSPD1 COG6 TFG INPP4B COPA RBPJ CYP51A1 PRRC1 NUP58 CNOT6L SEC31A TJP1
HELZ SOX6 SYNCRIP ZEB1 ANKRD11 ANK2 MSMO1 KDM6A MATR3 PCBP2 CRY1 LDHA MLLT10 TMEM41B TMEM39A FNDC3B NFIA BCLAF1 NEBL RPLP0 CRIM1 RHBDD1 PUM2 COG5 SCFD2
BRWD1 ZFAND3 DHX15 MON2 UBE2D3 B3GALT1 EIF2AK3 PDE10A ERO1A GOLGA2 RPL23 KDM3A EEF2 MORF4L1 HNRNPR EPS8 SREK1 VGLL4 CLINT1 RBM25 TNPO1 RAB6A CACNB4 DHX9 ECT2
ACACA SEC23A PPP2R2A SREBF2 SUCO MARCHF6 DPM1 EVI5 PAICS RBMS3 DLG1 GNL3 HMGCS1 ZRANB2 RPS6KC1 TCEA1 ELP2 FAR1 ATP5F1A ENOX1 WSB1 HSD17B12 DDIT4 SESN2 CCNT2

Decreased expression (100):
- PTMA (prothymosin alpha)
- GAPDH (glyceraldehyde-3-phosphate dehydrogenase)
- PDE4D (phosphodiesterase 4D)
- ADAM10 (ADAM metallopeptidase domain 10)
- PKM (pyruvate kinase M1/2)
- MINDY2 (MINDY lysine 48 deubiquitinase 2)
- AHNAK (AHNAK nucleoprotein)
- ACTG1 (actin gamma 1)
- RPS2 (ribosomal protein S2)
- CCND1 (cyclin D1)
- TPT1 (tumor protein, translationally-controlled 1)
- EIF4A2 (eukaryotic translation initiation factor 4A2)
- BMP10 (bone morphogenetic protein 10)
- MKI67 (marker of proliferation Ki-67)
- EGFR (epidermal growth factor receptor)
- TEAD1 (TEA domain transcription factor 1)
- MYO5C (myosin VC)
- IFI16 (interferon gamma inducible protein 16)
- RPS8 (ribosomal protein S8)
- SLC38A2 (solute carrier family 38 member 2)
- ANXA1 (annexin A1)
- RPS6 (ribosomal protein S6)
- ERC2 (ELKS/RAB6-interacting/CAST family member 2)
- SPTAN1 (spectrin alpha, non-erythrocytic 1)
- SPATS2L (spermatogenesis associated serine rich 2 like)
- GLI3 (GLI family zinc finger 3)
- BRD2 (bromodomain containing 2)
- ITGB1 (integrin subunit beta 1)
- FLNB (filamin B)
- S100A10 (S100 calcium binding protein A10)
- SERPINB1 (serpin family B member 1)
- STAT1 (signal transducer and activator of transcription 1)
- GLI2 (GLI family zinc finger 2)
- TPM4 (tropomyosin 4)
- ALDH3A2 (aldehyde dehydrogenase 3 family member A2)
- CITED2 (Cbp/p300 interacting transactivator with ED-rich tail 2)
- TM4SF1 (transmembrane 4 L six family member 1)
- SOS1 (SOS Ras/Rac guanine nucleotide exchange factor 1)
- IMMP2L (inner mitochondrial membrane peptidase subunit 2)
- DIAPH3 (diaphanous related formin 3)
- UBC (ubiquitin C)
- TAOK1 (TAO kinase 1)
- PABPC1 (poly(A) binding protein cytoplasmic 1)
- BMP2K (BMP2 inducible kinase)
- HSPA8 (heat shock protein family A (Hsp70) member 8)
- USP34 (ubiquitin specific peptidase 34)
- HIVEP2 (HIVEP zinc finger 2)
- ALDH1A2 (aldehyde dehydrogenase 1 family member A2)
- RPL19 (ribosomal protein L19)
- FOXP1 (forkhead box P1)
- TXNRD1 (thioredoxin reductase 1)
- SPRY4 (sprouty RTK signaling antagonist 4)
- PARP4 (poly(ADP-ribose) polymerase family member 4)
- PFN1 (profilin 1)
- BNIP3 (BCL2 interacting protein 3)
- CENPF (centromere protein F)
- RPL3 (ribosomal protein L3)
- SPRY1 (sprouty RTK signaling antagonist 1)
- CYB5B (cytochrome b5 type B)
- PRG2 (proteoglycan 2, pro eosinophil major basic protein)
- ASPM (assembly factor for spindle microtubules)
- RPL7 (ribosomal protein L7)
- NCEH1 (neutral cholesterol ester hydrolase 1)
- RPL26 (ribosomal protein L26)
- DUSP4 (dual specificity phosphatase 4)
- BPTF (bromodomain PHD finger transcription factor)
- TAS2R14 (taste 2 receptor member 14)
- RPL7A (ribosomal protein L7a)
- FER (FER tyrosine kinase)
- ARHGEF10 (Rho guanine nucleotide exchange factor 10)
- SPIDR (scaffold protein involved in DNA repair)
- CREB5 (cAMP responsive element binding protein 5)
- CUX1 (cut like homeobox 1)
- MAP1LC3B (microtubule associated protein 1 light chain 3 beta)
- ARL4C (ARF like GTPase 4C)
- S100A11 (S100 calcium binding protein A11)
- NIPBL (NIPBL cohesin loading factor)
- PARP14 (poly(ADP-ribose) polymerase family member 14)
- RAB10 (RAB10, member RAS oncogene family)
- TRPC4AP (transient receptor potential cation channel subfamily C member 4 associated protein)
- CREBBP (CREB binding lysine acetyltransferase)
- GCLM (glutamate-cysteine ligase modifier subunit)
- TRIM24 (tripartite motif containing 24)
- NIN (ninein)
- DGKH (diacylglycerol kinase eta)
- POTEF (POTE ankyrin domain family member F)
- LOC102724023 (glutamine amidotransferase class 1 domain containing 3B)
- RPL34 (ribosomal protein L34)
- CD55 (CD55 molecule (Cromer blood group))
- NUCKS1 (nuclear casein kinase and cyclin dependent kinase substrate 1)
- NMD3 (NMD3 ribosome export adaptor)
- MYO9A (myosin IXA)
- RPL8 (ribosomal protein L8)
- SLC9D1 (solute carrier family 9 member D1)
- SP100 (SP100 nuclear body protein)
- WNK1 (WNK lysine deficient protein kinase 1)
- SDK1 (sidekick cell adhesion molecule 1)
- ANO6 (anoctamin 6)
- TOP2A (DNA topoisomerase II alpha)
- RABGEF1 (RAB guanine nucleotide exchange factor 1)
